# Neuro2a Htt72Q-ni Vs Htt72Q-i PMID28743452

Organism: Mus musculus
Source: Enrichr library HDSigDB Mouse 2021
Set type: gene signatures collected for Huntington's disease research
Resource: https://www.hdinhd.org/

Genes (796):
Abat, Abca1, Abcc3, Abcc5, Abcd1, Abhd2, Abhd8, Ablim1, Acap2, Acbd4, Ache, Acot1, Adam19, Adamtsl2, Adcy6, Adgra2, Adm, Aebp1, Agfg2, Ago2, Agrn, Ak1, Aldh18a1, Aldh1l2, Aldh2,
Aldh4a1, Aldoa, Amdhd2, Ank3, Ap2a2, Arhgap11a, Arhgap18, Arhgap19, Arhgap45, Arhgdig, Arhgef2, Arl6ip1, Arrdc3, Arvcf, Ascc2, Asf1b, Ash1l, Asns, Asph, Ass1, Atad2, Atad5, Atf3, Atf6, Atp1a1,
Atp8b2, Atxn10, Aurkb, Axl, B4galt5, Bace2, Bahcc1, Bambi, Bbc3, Bcan, Bcap31, Bcat1, Bcor, Bgn, Bin1, Blm, Bmpr1a, Bnc2, Bok, Brca1, Brca2, Brsk2, Bscl2, Bst2, Btg3,
C1qtnf1, Calm1, Camk2a, Camsap3, Canx, Capza2, Carhsp1, Cavin1, Cavin2, Cavin3, Cbfa2t3, Cbfb, Cbx5, Cbx6, Ccdc18, Ccdc92, Ccn1, Ccn4, Ccna2, Ccne2, Ccnf, Cd47, Cd74, Cd9, Cdc25a,
Cdc27, Cdc45, Cdc6, Cdca2, Cdca3, Cdca8, Cdh17, Cdk1, Cdk18, Cdkn1a, Cdon, Cdr2l, Cdsn, Cenpb, Cep131, Cep250, Cep68, Cfl2, Chaf1a, Chaf1b, Chchd1, Chd2, Chka, Chn2, Chrna3,
Chrna5, Chrnb4, Chst11, Chsy1, Chtf18, Cited2, Ckap2l, Clcn3, Clic1, Cln6, Clspn, Clu, Clvs1, Cnn2, Cnr1, Col14a1, Col16a1, Col4a1, Cope, Coro2b, Cpe, Cplx2, Crat, Creb3l2, Crhr1,
Crkl, Crlf2, Csf1, Csrnp1, Csrp1, Cstb, Ctdsp2, Cthrc1, Ctsb, Ctso, Cux1, Cwc27, Cxcl10, Cxxc4, Cyp26b1, Cyp4b1, Cyth3, Daam1, Dag1, Dbf4, Dcbld2, Dctn2, Ddit3, Ddx60, Dennd5a,
Deptor, Des, Dgki, Dhcr7, Dhfr, Diaph1, Disc1, Disp1, Dixdc1, Dkk1, Dkk3, Dlgap5, Dnmt3a, Dock10, Dock3, Dpysl3, Dpysl5, Dstyk, Dtl, Dtx3l, Dusp1, Dusp16, Dusp3, Dusp8, Dync1li2,
E2f1, E2f7, Ect2, Eef1g, Efna5, Ehd1, Eif2ak2, Eif3c, Eif4ebp1, Elfn1, Emid1, Emilin1, Eml1, Eng, Enpp1, Enpp3, Ep300, Epb41l3, Epha8, Ermard, Esco2, Esd, Espl1, Exd2, Exoc4,
F2r, F2rl2, F5, Faap20, Fads3, Faim2, Fam117a, Fam13c, Fam149a, Fam163a, Fam168a, Fam20b, Fam219a, Fam89a, Fanca, Fancd2, Fau, Fbln1, Fbxo5, Fbxw9, Fcf1, Fez2, Fgd2, Fgf1, Fign,
Fignl1, Fkbp10, Flnb, Flnc, Fmr1, Fnbp1, Foxk2, Foxm1, Foxp1, Frmpd1, Fstl1, Fxn, Fxyd5, Fzd4, Fzd5, Fzd7, Gabpb2, Gadd45a, Galnt12, Gap43, Gapdhrt2, Garem1, Garem2, Gas5, Gbp7,
Gca, Gcnt4, Ggt5, Gins2, Glo1, Gm2a, Gmpr2, Gng3, Gnpnat1, Golm2, Gpnmb, Gpr146, Gpr22, Gpr85, Grhl2, Gsn, Gstp1, Gtpbp2, Gucy1b1, Haspin, Haus1, Hax1, Hdac9, Helz2, Hgh1,
Hid1, Hipk1, Hlx, Hmmr, Hmox1, Hsd3b7, Hsf4, Hsp90aa1, Hspa12a, Hspa5, Hspa8, Hspb8, Icam2, Id4, Idh2, Ier3, Ifi27l2b, Ifrd1, Igf2bp3, Igfbp4, Igfbp5, Igfbp6, Igsf3, Il23a, Ilk,
Ino80d, Inppl1, Iqgap2, Iqsec1, Irf7, Irs2, Isg15, Isoc1, Itfg2, Itga1, Itga5, Itga8, Itgb3, Itgb4, Itm2b, Itpk1, Itprid2, Ivd, Jade2, Jpt2, Jun, Jund, Jup, Kcnab1, Kctd6,
Kif11, Kif18b, Kif23, Kif2c, Kifc5b, Klc1, Klf10, Klf12, Klhdc10, Kmt5b, Knstrn, Kremen1, Ktn1, Lamb2, Lamc2, Larp4, Lgals3bp, Lgals8, Lgals9, Lhx2, Lima1, Limch1, Lin54, Lix1, Lmbrd1,
Lnpep, Lonp1, Lonrf3, Loxl2, Loxl3, Lratd2, Lrr1, Lrrc75b, Lrrn3, Ltbp4, Mab21l2, Macroh2a2, Madd, Mamdc2, Maml2, Man2c1, Mapk4, Marchf2, Mavs, Mbnl1, Mcam, Mcm10, Mcm2, Mcm4, Mcm5,
Mcm6, Mdc1, Mecp2, Mest, Metrn, Mfng, Mgme1, Mib2, Mical2, Milr1, Minar2, Mis12, Mis18a, Mis18bp1, Mki67, Mmp11, Mmp19, Mob1b, Mogat2, Mpdz, Mpst, Mrpl16, Mrpl23, Msh6, Msmo1,
Msn, Mtap, Mtfr2, Mttp, Mvp, Mx2, Mxd1, Mxra7, Myadm, Myb, Mybl2, Myl6, Mylip, Myo5a, Myof, Mypop, Nacc2, Napb, Narf, Nav1, Nbeal2, Ncapg, Ncoa3, Ndc80, Ndrg4,
Necab1, Nectin2, Nectin4, Nedd9, Neo1, Nes, Net1, Nfib, Nfic, Nfil3, Nfkb2, Nfkbia, Nfu1, Ngfr, Nin, Nip7, Nlk, Nmral1, Nmrk1, Nptn, Npy, Nr1d1, Nr1d2, Nrip2, Nrsn1,
Nrxn3, Nsl1, Nuak1, Nudt18, Nusap1, Nxpe3, Oas2, Oas3, Ocrl, Ogdh, Oip5, Olfm1, Olfml3, P4ha3, Pam, Panx1, Paqr3, Parp14, Parpbp, Paxip1, Pbk, Pcdhac2, Pcdhgc3, Pclaf, Pcolce,
Pcp4, Pcyox1, Pde4a, Pde4b, Pdlim2, Pdlim5, Pdlim7, Pdpk1, Pdzd2, Pecam1, Pfas, Phactr2, Phc1, Phc3, Phox2a, Pi4k2a, Pign, Pip5k1c, Pla2g2e, Plat, Plaur, Plcd3, Plce1, Plekhg5, Plin2,
Plppr4, Pls3, Pltp, Plxna1, Plxna4, Plxnc1, Pmel, Pml, Pmm1, Pnpla7, Pnpla8, Poc5, Podxl, Pole, Polr2a, Polr2c, Pou6f2, Ppat, Ppfia3, Ppfibp2, Ppm1a, Ppm1l, Ppp1r10, Ppp1r15a, Ppp1r9b,
Ppp2r5b, Prc1, Prdm8, Prickle2, Prkca, Prkci, Prnd, Prom1, Prr13, Prr14l, Prrc2a, Prtg, Psma6, Psmb5, Psmc1, Psmd13, Psph, Ptgs1, Ptk7, Ptn, Ptprn, Ptprr, Ptprs, Purb, Pwwp3a,
Rabgap1l, Rabggta, Rad18, Rad21, Rad54l, Radil, Rapgef5, Rapgefl1, Rarg, Rassf8, Rbm25, Reep2, Rela, Rem2, Rftn1, Rgs3, Rhbdf2, Rhobtb2, Rhoc, Rhoq, Rhou, Rhov, Rin1, Rnd1, Rnd2,
Rnf149, Rnh1, Rnpc3, Rpa1, Rpl27a, Rpl32, Rpl36al, Rpl7, Rpl9, Rps13, Rps28, Rps29, Rps6kl1, Rps7, Rraga, Rragd, Rras2, Rrm1, Rrm2, Rtkn2, Runx3, S100a11, Samd11, Samd5, Sapcd2,
Sat1, Sbf1, Scarb1, Scarb2, Sccpdh, Scg2, Schip1, Scn9a, Sctr, Sec61a2, Selenbp1, Serpine1, Serpinf1, Sgo1, Sgsh, Sh2d3c, Sh3pxd2b, Shmt2, Sidt2, Sipa1l2, Ski, Skp2, Slc12a4, Slc15a5, Slc20a1,
Slc25a10, Slc25a51, Slc29a1, Slc31a1, Slc35e3, Slc36a1, Slc40a1, Slc47a1, Slc7a11, Slc7a3, Slc9a1, Slco2b1, Slco3a1, Slit3, Smad2, Smc2, Smc4, Smim3, Snrk, Sobp, Sohlh2, Sorbs3, Sox8, Spag5, Sparc,
Spc25, Spred3, Spry1, Sptbn4, Sqstm1, Srebf1, Srgap3, Srxn1, Ss18l2, Ssr3, St3gal2, St3gal4, Stard13, Stard5, Stat5a, Stbd1, Stk38l, Stmn4, Ston1, Stra6, Syn1, Synj1, Syt1, Syt11, Syt4,
Syt6, Tagln2, Tango2, Tbc1d14, Tbck, Tbx2, Tbx20, Tcea1, Tcf19, Tcf25, Tcf4, Tead1, Tef, Tex2, Tgfb1i1, Tgfbr1, Them6, Thyn1, Tinagl1, Tipin, Tk1, Tle3, Tle5, Tle6, Tmeff2,
Tmem106c, Tmem108, Tmem131l, Tmem151a, Tmem176a, Tmem179, Tmem198b, Tmem209, Tmem229b, Tmem64, Tmem87b, Tmod2, Tmsb10, Tmtc2, Tnfrsf12a, Tnfsf13b, Tnik, Tnnt2, Tnrc18, Tnrc6b, Tonsl, Top2a, Tpbgl, Tpm4, Trerf1,
Trib2, Trim21, Trim25, Trio, Trmt1, Trps1, Tsc22d1, Tshz2, Ttc12, Tubb2b, Txnrd1, Ubap2, Ubb, Ubtf, Ufsp2, Uhrf1, Unc5a, Unc5c, Use1, Usf3, Usp11, Vash1, Vat1l, Vav2, Vegfc,
Vgf, Vkorc1l1, Vti1b, Vwf, Wdhd1, Wdr1, Wdr6, Wwc2, Xkr7, Xpo1, Xtbd1, Ywhag, Zbtb2, Zbtb38, Zcchc24, Zfand5, Zfp41, Zfpm1, Zwilch, Zwint, Zyx

Study: PMID:28743452
